# Microbiota-Driven Small Intestinal Epithelial GSE128362 1

Organism: Mus musculus
Source: Enrichr library RNAseq Automatic GEO Signatures Mouse
Set type: genes differentially expressed between conditions of a GEO RNA-seq study

Up-regulated or higher (250):
Abcb1a, Abcc2, Abcc5, Abcc6, Abtb1, Acaa1a, Acaa2, Acbd4, Acot12, Acsl3, Adamtsl5, Agmo, Akr1c12, Akr1c13, Akr1c19, Aldh1a1, Aldh3a2, Alpi, Amn, Ano6, Anxa1, Anxa13, Apol9b, Aqp1, Aqp3,
Por, Arl13b, Arl4d, Atg16l2, Baiap2l2, Bche, Bmp1, Bmp8b, Bok, Bst1, Ca1, Cables1, Capn2, Cat, Cbr1, Ccdc107, Ccdc9, Ccdc9b, Cda, Cdc42ep5, Ces2b, Chka, Chkb, Cimap1b, Cldn4,
Clec2e, Cnppd1, Creb3l3, Crot, Cth, Cubn, Cxcl16, Cpn1, Cyp27a1, Cyp2b10, Cyp2c65, Cyp2c68, Cyp2d22, Cyp2d26, Cyp2j6, Cyp2s1, Cyp2u1, Cyp3a11, Cyp4b1, Cyp4f16, Cyp4v3, Dbp, Deptor, Dgat1, Dglucy,
Dhcr24, Dhrs9, Eef2k, Eif4ebp3, Nbl1, Epha1, Ephx2, Erbb2, Erbb3, Errfi1, Faah, Fam151a, Fam98c, Fbln1, Fdps, Fmo5, Gal3st2b, Gde1, Gimd1, Gls, Gm10076, Gm10108, Gm10705, Gm13722, GM21833,
Gm37515, Gm42785, Gp1bb, Gpr15lg, Gpx4, Grb7, Gsdme, Gsn, Gss, Gsta1, Gsta4, Gstm1, Guca2a, Guca2b, H1f2, H2-T13, H2bc4, Hdac5, Hexb, Homer2, Hpgd, Hsd17b11, Hsd3b2, Hsd3b3, Hyi,
Idh1, Ifnlr1, Igf2, Igsf3, Il15, Il1rn, Insig1, Itgb4, Itpripl2, Krt19, Krt7, Lama3, Lamb3, Lamc2, Lct, Leng1, Lgals3, Lmna, Lrp1, Maob, Map2k2, Map3k6, Marcksl1, Mboat1, Lpcat4,
Mindy1, Mmp15, Mprip, Ms4a10, Mt1, Mt2, Mtmr11, Naip5, Nat8, Ndrg1, Ngef, Npc1, Nr1d1, Nr1d2, Nr1i3, Nudt4, Or2m13, Osbpl6, Pbld2, Pck1, Pcsk9, Pcyt2, Pdgfa, Pdk4, Phgr1,
Pisd, Pkp3, Plaur, Plb1, Plek2, Plscr1, Pnliprp2, Pnpla6, Podn, Ppcs, Ppm1j, Prl2c3, Pros1, Ptgr1, Pmp22, Rai14, Rassf7, Rdh7, Rhbdl2, Rnf167, Rps3a2, Rsph3b, S100a14, S100a6, Sash1,
Cd36, Sco2, Serinc5, Sgk1, Slc17a4, Slc17a5, Slc22a4, Slc23a1, Slc25a36, Slc25a37, Slc28a1, Slc47a1, Slc4a11, Slc5a12, Slc5a4b, Slc6a20a, Slc7a15, Sord, Sowaha, Sprr1a, Sprr2a2, Sqor, Sst, Susd2, Tacc2,
Tagln2, Tbc1d24, Tef, Tjap1, Tm4sf4, Tm4sf5, Tmem86a, Tns4, Tpm3-rs7, Tppp, Treh, Trpm4, Tsc22d1, Tspan5, Uap1l1, Ubxn2a, Ugdh, Ugt2a3, Usp35, Vat1, Vstm5, Vwa1, Wdfy1, Wsb2, Zfp488

Down-regulated or lower (250):
Abi3, Acap1, Ccr9, Adam19, Akna, Aldh4a1, Ang4, Apobec3, Apoc2l, Apol7e, Arhgap45, Arhgdib, Asb2, Avil, B2m, B3gnt7, Barx2, C2, Calml4, Casp3, Ccl28, Ccl5, Ccnd1, Cd164, Cd24a,
Cd37, Cd38, Cd3d, Cd3e, Cd3g, Cd4, Cd52, Cd53, Cd6, Cd7, Cd74, Cd79a, Cd79b, Cd8a, Cd96, Ceacam1, Ceacam10, Celf2, Cep85, Chd9, Ciita, Clca3b, Cnn2, Coro1a, Cotl1,
Coxfa4l3, Ctsw, Cxcr5, Cyfip2, Dmbt1, Dock2, Dtx1, Duox2, Duoxa2, Eif4g3, Elovl6, Erap1, Ets1, Exph5, Ext1, Flna, Fmnl1, Fnbp1, Fyb1, Fyn, Gbp4, Gbp6, Gbp7, Gbp8, Gcnt1,
Gimap1, Gimap3, Gimap4, Gimap6, Gimap7, Gimap8, Cycs, Gm12250, Gm2a, Gpr55, Gpx2, Gramd1a, Gvin1, Gvin4, Gzma, Gzmb, H2-DMa, H2-Eb1, H2-Ob, H2-Q6, H2-Q7, Hck, Hcls1, Hk2, Hsp90b1,
Hvcn1, Icos, Ido1, Ifi203, Ifi47, Ifit1bl1, Ifng, Igha, Ighd, Ighg2b, Ighm, Ighv1-64, Ighv1-72, Igkc, Igkv1-110, Igkv1-117, Igkv10-96, Igkv4-53, Igkv4-59, Igkv6-23, Iglc1, Iglv1, Igtp, Iigp1, Ikzf1,
Ikzf3, Il16, Il18bp, Il27ra, Il2rg, Inpp5d, Irag2, Irf8, Irgm1, Irgm2, Itga4, Itgae, Itgal, Itgb2, Itgb7, Jchain, Kctd12, Kitl, Lag3, Laptm5, Lck, Lcp2, Limd2, Lsp1, Ly6e,
Lyn, Lypd8l, Map4k1, Matk, Mbnl1, Ms4a1, Msn, Muc13, Muc4, Mycbp2, Myo1g, Mzb1, Nap1l1, Ncf1, Nckap1l, Nfkbiz, Nkg7, Nlrc5, Nos2, Nudt5, Nup210, Olfm4, Pax5, Pfkfb3, Pigr,
Pik3ap1, Pik3cd, Pik3cg, Plaat3, Plcg2, Plekha2, Pou2af1, Pou2f2, Ppard, Ppt1, Prkacb, Prkch, Prodh, Psmb8, Psmb9, Ptpn6, Ptprc, Rab8b, Rac2, Rasal3, Rasgrp1, Rassf2, Reg3b, Reg3g, Rgs13,
Rinl, Rnf145, Rnf213, Rubcnl, Saa1, Sash3, Sec61g, Selplg, Sema4d, Sla, Septin1, Shisa5, Siglecf, Sipa1, Slamf7, Slc30a1, Slc38a1, Slc4a4, Slc5a8, Slc6a14, Slfn2, Smpdl3a, Sp110, Spib, Spn,
Srgn, St6gal1, Stat1, Strip2, Sun2, Tap1, Tcf7, Tfrc, Tgm2, Tmem123, Tmem50b, Tnfrsf1b, Tnfsf10, Lcp1, Trac, Trbc2, Trgc1, Trgc2, Trpm5, Ubd, Unc93b1, Upp1, Vav1, Zbp1, Zc3h12a

Study: GSE128362
